Silenced gene: IZUMO2
Species: Homo sapiens
Database: CM4AI KOLF21J CRISPRi Gene Perturbation Atlas, Harmonizome

Up-regulated genes (252):
ABCC3, ABCD2, ABHD10, ACSL6, ACTG1, ADH1A, ADRB1, AMER2, ANKS4B, ARC, ARHGAP30, ART1, ASB14, ASL, ASPA, ATOH8, B4GALNT2, BARX1, BIRC3, C19orf53, C1S, C2CD4D, CALHM2, CAMK4, CAPN13,
CBLN3, CCDC6, CCNA1, CD1D, CD244, CD53, CEBPE, CEP57, CFAP206, CFAP299, CFAP65, CFHR3, CHAT, CHORDC1, CHRNB2, CLDN34, CLEC4C, CLIP1, COP1, COQ10B, CPLX4, CRACDL, CREM, CTRC, CTXN2,
CTXND1, CXCL3, CXCR4, CYP26A1, DDIT4, DDX31, DPYSL2, DRD4, DRP2, DUSP23, EDN2, ELK4, ELL3, ENTHD1, EPHB3, EXOC3L4, FBXO22, FBXW10B, FGF22, FGFBP1, FOXL1, GARIN1A, GATA4, GCGR, GDF7,
GH1, GHRH, GJA4, GNG7, GNG8, GOLGA6B, GOLGA6L4, GPR162, GPR17, GPR20, GREM1, GRM6, GRP, GULP1, GYPB, H1-6, H3-7, H4C14, HDAC10, HEBP2, HECTD2, HLA-DOB, HMGN4, HSBP1, HSD3B7,
HSPB2, ICAM4, INSYN2A, IQCN, ITPRIP, IZUMO4, KCNE1, KCNG4, KCNK16, KCNK4, KIAA1143, KISS1, KLHL41, KLK4, KRT15, KRT34, KSR1, LACTB2, LAPTM5, LBHD2, LCN10, LGALS2, LMX1B, LOC112694756, LRRN4,
LVRN, MAFF, MAMDC4, MAP1LC3C, MAP3K6, MBP, MEIS1, MEIS2, METRNL, MIB2, MICU1, MMP10, MMP20, MOV10L1, MPL, MXRA7, MYL12A, MYL4, MYL5, MYO16, MZT2B, NAPSA, NCBP2, NDP, NDUFA2,
NKD2, NKX6-1, NRGN, NUTM2E, NYAP2, ODC1, OIT3, OR11G2, OR2F1, OR52N4, P2RX2, PADI3, PAX5, PCDHGA7, PDE6A, PDGFRA, PDGFRB, PFKP, PIMREG, PLA2G1B, PLEKHG7, PLK5, PPP2R2C, PRDM16, PRMT2IP,
PRSS55, PSKH2, PSMD8, PTH1R, RAD51C, RAP1B, RFT1, RNASEH2B, RNF39, RPL10, RPL15, RPL34, RPS18, RPS19, RPS6, RTN4, RTN4RL1, SAA1, SAMD7, SAP25, SCG2, SCNN1D, SCRT1, SEL1L2, SEPTIN14,
SH3BP5, SHISAL2B, SIM2, SKOR1, SLC22A7, SLC22A9, SLC24A5, SLC25A34, SLC37A2, SLC39A12, SLC6A17, SLCO2A1, SMIM22, SMIM23, SMIM24, SMIM36, SNAP91, SNRPD1, SOFU1, SOWAHB, SOWAHD, SP110, SPHKAP, SPINK14, SPINT4,
SSTR1, STAB1, SUB1, SUCLG2, SYCP3, TAS2R42, TCN1, TGFB1I1, TMEM184A, TMEM229B, TOMM20L, TPM3, TPPP, TPPP3, TRAPPC2L, TSHZ3, ULBP1, UNC45B, UTS2, VCAM1, WDR5B, YIPF7, ZBTB39, ZC3H12D, ZNF324B,
ZNF541, ZPBP
